Organism: Homo sapiens
Source: Harmonizome dataset Tahoe Therapeutics Tahoe 100M Perturbation Atlas
Set type: drug perturbation
Association: gene-drug perturbation associations by differential expression of gene following drug perturbation
Measurement: gene expression by RNA-seq

Increased expression (100):
FN1 DST PTK2 IMMP2L NAMPT BIRC6 PRELID2 GBE1 BBX PTGS2 AREG EGLN1 ESYT2 GPC6 ANKRD12 TPR KMT2C SND1 NCKAP1 HSP90B1 GPRC5A RTN4 ANKRD11 SERPINE2 AKAP12
KTN1 SPDYA SERINC5 ATP2B4 MAGI2 TM9SF2 MKI67 HNRNPU OXR1 TSC22D2 RRAS2 CENPF SCEL ADAM17 DENND4C ZMYM2 CHD1L TPD52 ENO1 MYH9 CMSS1 TAF15 NEK7 ITSN1 KDM2A
EXOC4 COPA WDFY2 COL5A2 THRAP3 HSP90AB1 PAN3 VMP1 SETD5 PGK1 EXT1 AMBRA1 PYGL RAB2A TFG TPM3 SRRM2 CD55 CA12 TBL1XR1 NEDD4L NFKBIZ APLP2 ARID1B SRPK2
TBC1D22A N4BP2L2 SF3B1 GPBP1L1 RBPJ PFKFB4 PHF21A DNAJC5 NSMCE2 UBE3C RAPGEF6 PDE10A FAM168A NKTR AFF1 NCOR1 LAMA4 EPS8 OXSR1 ANP32A ZNF654 PIP5K1A TRIO SMYD3 CD44

Decreased expression (100):
- LMO7 (LIM domain 7)
- BACE2 (beta-secretase 2)
- SEMA3C (semaphorin 3C)
- IGF2 (insulin like growth factor 2)
- ATOSA (atos homolog A)
- LAMB3 (laminin subunit beta 3)
- ATP2C2 (ATPase secretory pathway Ca2+ transporting 2)
- MT2A (metallothionein 2A)
- ITGA2 (integrin subunit alpha 2)
- DSCAM (DS cell adhesion molecule)
- TMSB10 (thymosin beta 10)
- MGAT5 (alpha-1,6-mannosylglycoprotein 6-beta-N-acetylglucosaminyltransferase)
- GRB10 (growth factor receptor bound protein 10)
- MUC16 (mucin 16, cell surface associated)
- SERPINE1 (serpin family E member 1)
- SVIL (supervillin)
- ABHD17C (abhydrolase domain containing 17C, depalmitoylase)
- RBM47 (RNA binding motif protein 47)
- PTPRM (protein tyrosine phosphatase receptor type M)
- FTL (ferritin light chain)
- KATNBL1 (katanin regulatory subunit B1 like 1)
- KYNU (kynureninase)
- IGFBP3 (insulin like growth factor binding protein 3)
- ERO1A (endoplasmic reticulum oxidoreductase 1 alpha)
- MYO1E (myosin IE)
- SAMD4A (sterile alpha motif domain containing 4A)
- SERPINA1 (serpin family A member 1)
- SLC7A2 (solute carrier family 7 member 2)
- GULP1 (GULP PTB domain containing engulfment adaptor 1)
- FBF1 (Fas binding factor 1)
- MACC1 (MET transcriptional regulator MACC1)
- IGF1R (insulin like growth factor 1 receptor)
- ZBTB20 (zinc finger and BTB domain containing 20)
- DLG1 (discs large MAGUK scaffold protein 1)
- EGFR (epidermal growth factor receptor)
- SQSTM1 (sequestosome 1)
- APBB2 (amyloid beta precursor protein binding family B member 2)
- RPS16 (ribosomal protein S16)
- ERBIN (erbb2 interacting protein)
- USP34 (ubiquitin specific peptidase 34)
- PAG1 (phosphoprotein membrane anchor with glycosphingolipid microdomains 1)
- EFNA5 (ephrin A5)
- CD2AP (CD2 associated protein)
- ANKIB1 (ankyrin repeat and IBR domain containing 1)
- SLC38A1 (solute carrier family 38 member 1)
- RAB10 (RAB10, member RAS oncogene family)
- SMURF1 (SMAD specific E3 ubiquitin protein ligase 1)
- MEF2A (myocyte enhancer factor 2A)
- LOC112694756 (uncharaterized LOC112694756)
- ZNF638 (zinc finger protein 638)
- TXNRD1 (thioredoxin reductase 1)
- VIM (vimentin)
- EZR (ezrin)
- SLC12A6 (solute carrier family 12 member 6)
- PDE4D (phosphodiesterase 4D)
- GCC2 (GRIP and coiled-coil domain containing 2)
- NCOR2 (nuclear receptor corepressor 2)
- LOXL2 (lysyl oxidase like 2)
- OSMR (oncostatin M receptor)
- RAB1A (RAB1A, member RAS oncogene family)
- MAP4K4 (mitogen-activated protein kinase kinase kinase kinase 4)
- C3 (complement C3)
- CPEB4 (cytoplasmic polyadenylation element binding protein 4)
- CDK13 (cyclin dependent kinase 13)
- QSOX1 (quiescin sulfhydryl oxidase 1)
- AHNAK (AHNAK nucleoprotein)
- ITCH (itchy E3 ubiquitin protein ligase)
- NPTN (neuroplastin)
- NR3C1 (nuclear receptor subfamily 3 group C member 1)
- DUSP16 (dual specificity phosphatase 16)
- PITPNC1 (phosphatidylinositol transfer protein cytoplasmic 1)
- ANTXR2 (ANTXR cell adhesion molecule 2)
- MTUS1 (microtubule associated scaffold protein 1)
- STC1 (stanniocalcin 1)
- SIPA1L3 (signal induced proliferation associated 1 like 3)
- BPTF (bromodomain PHD finger transcription factor)
- KCNH8 (potassium voltage-gated channel subfamily H member 8)
- RALA (RAS like proto-oncogene A)
- KLF6 (KLF transcription factor 6)
- INPP4B (inositol polyphosphate-4-phosphatase type II B)
- RPL11 (ribosomal protein L11)
- FOXO1 (forkhead box O1)
- KIAA1217 (KIAA1217)
- TJP1 (tight junction protein 1)
- SNX6 (sorting nexin 6)
- ZNF207 (zinc finger protein 207)
- EEPD1 (endonuclease/exonuclease/phosphatase family domain containing 1)
- FAM13A (family with sequence similarity 13 member A)
- NPC1 (NPC intracellular cholesterol transporter 1)
- RPS14 (ribosomal protein S14)
- VDAC1 (voltage dependent anion channel 1)
- TUSC3 (tumor suppressor candidate 3)
- ITGB4 (integrin subunit beta 4)
- MYO5C (myosin VC)
- ZMYND8 (zinc finger MYND-type containing 8)
- USP6NL (USP6 N-terminal like)
- BAIAP2L1 (BAR/IMD domain containing adaptor protein 2 like 1)
- RPL37A (ribosomal protein L37a)
- RPL31 (ribosomal protein L31)
- ELF2 (E74 like ETS transcription factor 2)

Gene list: Daptomycin_NCI-H2122
Daptomycin perturbation in NCI-H2122 cell line (Tahoe Therapeutics)
